Organism: Homo sapiens
Source: Enrichr library LINCS L1000 Chem Pert
Set type: genes differentially expressed after treatment with a drug or compound
Resource: https://clue.io/

Up-regulated or higher (102):
ABHD2, ACOT7, ACOX1, ACSF2, ADAM23, ADCY2, ADD3, ADH5, ALG12, ALX3, ANAPC5, AP2S1, APOC4, APOE, APOOL, ARHGEF10, ASGR2, ASRGL1, ATXN2L, B4GALNT1, BAHCC1, BCAT2, BCL2L10, BRCA2, BTF3P11,
C2CD5, CA4, CALY, CCL25, CD209, CD6, CDH3, CDHR1, CEP76, CLASP2, CMAS, CPD, CRX, CRY2, CTNNAL1, CYP2W1, DAZAP2, DDB1, DENR, DPT, DRD2, DYNC2LI1, DYRK2, EPS8, ERLIN1,
FAM149B1, FAM153A, FASTKD5, FERMT2, FHL1, FOXC2, FRMPD4, FRZB, FZD9, GABRR2, GAPDH, GRID2, GTF3C2, GYS1, HDAC6, HFE, HNRNPDL, HSD17B11, IPO7, ITGBL1, JUN, KAZN, KCNMA1, KHDRBS1, KLHL26,
MAPRE3, MMP11, NALF1, NPBWR2, NR3C1, NRXN3, PMP22, PPP2R5D, PRAF2, PROM1, PTK2B, PTPRF, RBM15B, RELB, RPAIN, RUVBL1, SH3BP5, SLC27A3, SNCA, SYNE3, TBC1D1, TJAP1, TRIM13, UBE2C, ZNF821,
ZNF83, ZWINT

Down-regulated or lower (93):
- ABCB6 (ATP binding cassette subfamily B member 6 (LAN blood group))
- ADAM18 (ADAM metallopeptidase domain 18)
- ADAMTS2 (ADAM metallopeptidase with thrombospondin type 1 motif 2)
- AGPAT1 (1-acylglycerol-3-phosphate O-acyltransferase 1)
- AKT1 (AKT serine/threonine kinase 1)
- ANGPT2 (angiopoietin 2)
- AP3D1 (adaptor related protein complex 3 subunit delta 1)
- ARFRP1 (ARF related protein 1)
- ARHGAP28 (Rho GTPase activating protein 28)
- ARHGDIA (Rho GDP dissociation inhibitor alpha)
- ARID5B (AT-rich interaction domain 5B)
- ASPH (aspartate beta-hydroxylase)
- ATF7IP (activating transcription factor 7 interacting protein)
- ATP7A (ATPase copper transporting alpha)
- BABAM2 (BRISC and BRCA1 A complex member 2)
- BAP1 (BRCA1 associated deubiquitinase 1)
- BATF (basic leucine zipper ATF-like transcription factor)
- BTC (betacellulin)
- BUB1 (BUB1 mitotic checkpoint serine/threonine kinase)
- CA12 (carbonic anhydrase 12)
- CACYBP (calcyclin binding protein)
- CALM1 (calmodulin 1)
- CBFA2T2 (CBFA2/RUNX1 partner transcriptional co-repressor 2)
- CCHCR1 (coiled-coil alpha-helical rod protein 1)
- CDC14A (cell division cycle 14A)
- CDK10 (cyclin dependent kinase 10)
- CDKL1 (cyclin dependent kinase like 1)
- CDKL3 (cyclin dependent kinase like 3)
- CDKN2D (cyclin dependent kinase inhibitor 2D)
- CEP57 (centrosomal protein 57)
- CFAP45 (cilia and flagella associated protein 45)
- CHRD (chordin)
- CHRDL1 (chordin like 1)
- CLCN7 (Cl-/H+ antiporter 7)
- CLPX (caseinolytic mitochondrial matrix peptidase chaperone subunit X)
- CLTA (clathrin light chain A)
- COCH (cochlin)
- COLGALT2 (collagen beta(1-O)galactosyltransferase 2)
- COPZ2 (coat protein complex I subunit zeta 2)
- COQ8A (coenzyme Q8A)
- COX5A (cytochrome c oxidase subunit 5A)
- CPS1 (carbamoyl-phosphate synthase 1)
- CR2 (complement C3d receptor 2)
- CTDSP1 (CTD small phosphatase 1)
- CYP1A1 (cytochrome P450 family 1 subfamily A member 1)
- CYP2A7 (cytochrome P450 family 2 subfamily A member 7)
- DDAH1 (dimethylarginine dimethylaminohydrolase 1)
- DIDO1 (death inducer-obliterator 1)
- DNAJC6 (DnaJ heat shock protein family (Hsp40) member C6)
- DSG2 (desmoglein 2)
- DTNA (dystrobrevin alpha)
- ECEL1 (endothelin converting enzyme like 1)
- EIF3M (eukaryotic translation initiation factor 3 subunit M)
- EP400 (E1A binding protein p400)
- ESS2 (ess-2 spliceosome associated protein)
- ETF1 (eukaryotic translation termination factor 1)
- ETS2 (ETS proto-oncogene 2, transcription factor)
- GMNN (geminin DNA replication inhibitor)
- GNB5 (G protein subunit beta 5)
- GOSR2 (golgi SNAP receptor complex member 2)
- GRM5 (glutamate metabotropic receptor 5)
- GYG2 (glycogenin 2)
- HAVCR1 (hepatitis A virus cellular receptor 1)
- ID4 (inhibitor of DNA binding 4)
- IDH3G (isocitrate dehydrogenase (NAD(+)) 3 non-catalytic subunit gamma)
- IQCH (IQ motif containing H)
- ITCH (itchy E3 ubiquitin protein ligase)
- KRIT1 (KRIT1 ankyrin repeat containing)
- KRT31 (keratin 31)
- LHCGR (luteinizing hormone/choriogonadotropin receptor)
- LOXL3 (lysyl oxidase like 3)
- LRPAP1 (LDL receptor related protein associated protein 1)
- NAXD (NAD(P)HX dehydratase)
- NOTCH1 (notch receptor 1)
- NRG1 (neuregulin 1)
- NTRK2 (neurotrophic receptor tyrosine kinase 2)
- PPIB (peptidylprolyl isomerase B)
- PPID (peptidylprolyl isomerase D)
- PREPL (prolyl endopeptidase like)
- PRLH (prolactin releasing hormone)
- PTGDR (prostaglandin D2 receptor)
- PTPN13 (protein tyrosine phosphatase non-receptor type 13)
- RADX (RPA1 related single stranded DNA binding protein, X-linked)
- RASGRF1 (Ras protein specific guanine nucleotide releasing factor 1)
- REX1BD (required for excision 1-B domain containing)
- SLCO5A1 (solute carrier organic anion transporter family member 5A1)
- STAMBP (STAM binding protein)
- STIMATE (STIM activating enhancer)
- TP53BP1 (tumor protein p53 binding protein 1)
- TSKU (tsukushi, small leucine rich proteoglycan)
- XBP1 (X-box binding protein 1)
- YJU2 (YJU2 splicing factor homolog)
- ZFAND5 (zinc finger AN1-type containing 5)

Set: CPC003 HA1E 24H-ivermectin-10.0
